KISS1R knockdown 96h A375
Homo sapiens, Enrichr library L1000 Kinase and GPCR Perturbations

Set type: genes differentially expressed after knockdown, knockout, mutation or overexpression of the named gene
Resource: https://clue.io/

Up-regulated or higher (300):
RAI14 PDYN EXTL1 KRT16 CRISP1 WNT11 PSAP NOCT APEX1 CACNA1I HTR6 ZC3H7B KIF17 IL19 OR10H2 HEBP1 NFKBIB RS1 MAST2 SOX14 FGF22 OR1F2P HNF4G KIAA1654 MARK4
P2RX3 KCNK7 OR7C1 ATP6V0A2 ACTN3 GHRH NAG18 CCDC93 NALF2 TGFB1 KBTBD4 MCFD2 BHLHE40 RADX SLC16A8 BTBD7 LOC100287483 FOXD3 FOXN2 ITIH4 CELA2B SLC19A4P ACKR2 CCDC9 KRTAP5-8
OR11A1 CHRNA10 IFNA17 CSRNP2 SPATA31F2P ZC3H15 XIAP MEX3C DDX42 TRPC7 C1orf35 TRMT9B MKRN2 ANXA10 KLHL29 OPRL1 DCAF4 LRRC19 MORC3 MBL1P TMEM8B RAB40C CCR9 GPX5 PLA2R1
PPP4R4 GFM1 IL9R CHRNG CRLF2 VIPR2 SLC5A1 PCDHGB6 DNAH2 SYT12 H2AC15 IL1RAPL2 AQP8 TONSL GAS8-AS1 SMR3B DRD5 UTP11 PDE12 PRG3 ADAMTS7 OR3A1 LOC100294145 IL23A ZNF81
MSI1 RIC8B PMFBP1 THPO HNRNPM HTR7 IL1B SCN11A RPL19 TMEM40 FSHR RPL35 DKFZP434A062 MCHR1 EEF2 DOC2A RNASE1 ZNF654 OVOL1 ZNF816 PAX3 FRAT1 PTGS2 RGS12 CPN2
MKRN3 RNF40 FZR1 SLITRK5 NRXN3 RBP3 ARFGAP1 GPATCH4 CA7 SPIN2A SEMA3A SLC49A3 IRF2BP1 CBX8 AMELY LY6G6E HTR4 MYB SCAMP3 ZBTB7C BAG5 TGS1 IL21R MEF2A MPPED1
GRIK5 PTPN14 H2AC16 CDK20 LOC399904 CDH22 CD300C ADRA1A ATP2B3 HNRNPR OTUB2 LRPPRC DMC1 LOC100130354 SPTLC2 FUT5 TOP1 KCNA4 NSUN7 MT4 GJB1 OR7E24 H2BC11 MOB4 GOLGA8H
KRTAP4-7 WDR25 SH3PXD2A OR2F1 WDR37 BPESC1 RBM26 TLE6 KRTAP5-9 DDX23 CLEC16A PQBP1 RNF17 KDSR CACNA1B GJA8 RAD21L1 CCR6 SEMA4A YRDC SIX5 TRPM6 ARIH1 ACTG1 PI4K2A
LOC220077 RAB40A VPS53 VDAC1 MTRF1 RPUSD2 ZNF589 ITSN2 USP22 MSH4 NOVA2 DNAJB6 MYLK3 EIF3B KRTAP2-4 KCNK13 GJB3 DAPP1 LIMS3 YIPF2 PPP1R12A HARS1 FAM110D THOC2 MYH15
CHP2 ZNF221 GPR45 CDK13 HERC4 MAT2A DOP1A RABGGTB AVPR2 FOXK2 LIF LOC646934 METTL8 ARHGEF11 EIF3A SMG1 URB1 DKFZP434C153 MAPK4 AVPR1A SYCE1L FAM13C HES2 BMP3 EPHB3
PHLDB1 RANBP17 UTP6 COL19A1 H2AP TCF7 UCP3 DYRK1B VCPIP1 ATP4B PRPF40A SSTR4 AFDN MAP3K9 NPVF ERICH1 IFNA6 TRAF2 CACFD1 PCGF3 C5AR2 WFDC8 RRP12 PODNL1 CDK8
LOC51145 GTPBP10 IL36R IGSF9B PEX11B TBX1 ROBO1 H2AC4 KLF17P1 ARFGAP2 EPOR TPH1 WDCP SEC63 KCNJ13 PRKN PPIAL4A DLGAP2 QSOX1 TGFA GRIN2B KAZALD1 STAG3L1 NUP42 CPNE6

Down-regulated or lower (300):
ABLIM1, ACSBG2, ACSL3, ACVR1B, ADAM29, ADAM5, ADAMTSL4, ADCK2, ADGRB1, ADPRH, AGBL5, AGER, AGFG2, AGO1, AKAP3, AKR1B10, ALDH3A1, ANXA2, ANXA7, APBA1, AQP2, AREL1, ARHGEF26, ARHGEF4, ARID4A,
ARIH2, ARMH3, ASTN2, ATF7, ATN1, ATP6V0D1, ATP8B3, AZGP1P1, BAP1, BARD1, BAZ2A, BCAS3, BIN3-IT1, BNIP1, BRD7, C1QBP, C2CD5, C8B, CA8, CAMTA1, CASP8AP2, CAVIN2, CCNB1, CCND3, CD44,
CDC27, CDC42EP4, CDC5L, CDH20, CDK2, CEP76, CFL1, CLBA1, CNOT1, COG4, COPB2, COPS6, CORO1C, COX10, COX16, CPS1-IT1, CPSF7, CREB3L1, CRYBB1, CSH2, CT55, CTNNA3, CTSL, CYB561D2, CYP2C9,
DCAF11, DCLRE1A, DDX47, DENND4B, DIDO1, DKKL1, DLEC1, DOK5, DPAGT1, DSG2, EEA1, EFEMP2, EMSY, ENOSF1, EPB41L2, ERMAP, F13B, FAM168A, FAM66D, FCER1A, FKBP2, FLOT1, FOSL2, GCDH, GGCX,
GJC2, GNAQ, GNG13, GRAP2, GSTCD, GSTM4, H2AX, HAND2, HAO1, HCFC1, HEMK1, HERC3, HIF1A, HLCS, HMGN5, HNF1B, HOXA10, HROB, HSD17B11, ICOSLG, IFIT5, ING1, ING4, INTS3, ITGAM,
KCNC3, KCNJ10, KIAA0586, KIFC3, KMT5A, KNTC1, LARS2, LCP2, LGALS1, LGALS13, LOC100131532, LOC100507284, LOC647070, LOC81691, LOC92249, LPO, LRRC36, LRRC8E, LRRN2, LSM5, LTF, LYRM9, MAP3K14, MAP3K19, MOSPD3,
MPP2, MPP3, MPV17, MRPS14, MTHFSD, MTMR4, MYO19, N4BP2L1, NAGA, NALF1, NCAPD2, NCAPH2, NDUFA9, NENF, NFATC3, NFX1, NLGN1, NME8, NOS1, NT5C2, NTRK3, NUDT6, NUDT9, OIP5, OR1A1,
OR1G1, OR52A1, ORMDL2, OSGEPL1, PAIP2B, PAPOLG, PCNA, PDLIM3, PDPR, PEX6, PIK3CB, PIK3R3, PKN2, PLA2G6, PLEKHM2, PODXL, POGZ, POLQ, POLR2L, PPAT, PPP6R1, PRPS1L1, PTN, PTPRA, PXN,
RAB6A, RABL3, RAD51D, RAD54L, RBBP9, RCC1L, RECK, RFPL2, RHAG, RHO, RNF14, RPL36AL, RPN1, RPS15A, RRH, RUSC2, SAR1A, SCIN, SCLY, SDS, SEC61A2, SERPINB6, SHOX2, SHTN1, SIGLEC8,
SIK3, SLC12A3, SLC13A4, SLC35F6, SLC4A8, SLC5A2, SLC6A2, SLC6A4, SNAP91, SNN, SOCS7, SPTBN4, SRR, SRRM1, SRRT, SSBP1, ST7L, STARD8, STOML1, STXBP5L, SYNGR1, TAF5, TAOK2, TBX5, TEDC2,
TF, TK2, TMCO1, TMEM127, TMEM254, TMEM80, TMEM97, TNFSF8, TNPO2, TOP3A, TOPBP1, TPK1, TPSD1, TRAPPC14, TRIM62, TRIM66, TRIP6, TRPC2, TRPM3, TSC22D3, TSC22D4, TSR1, TTPA, TUBD1, TUFM,
TULP2, TXNRD3, TYW1, UBA7, UBOX5, UQCR10, UQCRQ, USP32, USP49, USP7, UTS2, VANGL1, VAPB, VCP, VWA8, WAS, WASHC3, WSCD2, YBX2, YBX3, ZC2HC1C, ZNF747, ZNHIT1, ZSWIM1, ZWINT
